Organism: Homo sapiens
Source: Enrichr library LINCS L1000 Chem Pert Consensus Sigs
Set type: genes differentially expressed after treatment with a drug or compound
Resource: https://maayanlab.cloud/sigcom-lincs/#/Download

Up-regulated or higher (241):
LAMA4, HLA-B, JCHAIN, PGAM1, TIMP1, HNRNPA0, LMNB1, CD84, GIMAP4, HSP90AA1, F8, SRSF5, TNC, SRSF1, IFI44L, PGD, ERAP2, IKZF1, CD68, RCN1, ADGRE2, DEPP1, SVIL, ADGRE1, PAN2,
TAGLN2, PRMT1, SMAD1, LPL, CENPE, GSTA4, NOTCH3, NBPF10, RAD23B, ADGRE5, CCR1, PFKM, XAF1, BCHE, ARF3, NUDT9, GNA15, CST3, ALG13, ITGAM, DMXL2, FBN2, LDB2, RXRA, CST6,
PLCB1, PRUNE2, ALDH2, COLEC12, OTUB1, ID4, S100A2, E2F2, TFEC, ANXA6, IFITM3, IGFBP6, PCK1, CD99, LTA4H, ALDH3A2, PCBP2, PMP22, SLC7A7, PTN, TASP1, SELL, SIRT3, ZNF573, TTC3,
PGGHG, CR1, NINL, KCNN2, LTN1, TPM2, CENPF, PIK3R1, AKR7A2, ACKR1, UCHL1, LAIR1, CRYBG1, RPL10, APOBEC3B, LMOD1, C2CD2, RIPOR2, MGP, KRT18, CD81, MSRB2, UCKL1, CBS, TRIP10,
FAM13A, FBP1, EFEMP1, AP1S2, SET, PLXNB2, OLFM4, AKR1B10, HMGB1, GPR65, GIMAP6, C5AR1, POSTN, NFKBIE, FGF9, MSL1, NCKAP1L, LAT2, CYP1B1, LEPR, ACADVL, FHL1, PTPRO, PLAC8, LSP1,
IL2RG, ADH1B, RCBTB2, PLIN1, VGLL4, BCLAF1, FANCL, KMO, PLCB3, TMCO6, ADA, GNB2, TLR4, AHNAK, TARBP1, CELF2, RUFY2, COL6A1, PNKP, LCP1, SSBP3, CDC25B, LCP2, ZNF22, CTSO,
FABP4, FAR2, B4GALT5, TRMT5, SFRP1, ENC1, TPX2, ANP32A, PBX1, JAG1, LGALS1, FOXG1, FLI1, MS4A1, TIA1, ASPH, FSTL1, FGR, FMO2, CAPZB, AP2M1, UBE2G2, CAPNS1, NUSAP1, NEK9,
AKR7A3, NETO2, DDX17, KYNU, DPYD, USP7, HMGCS1, PAFAH1B1, PIP, ADIPOQ, HOOK2, SNCA, G6PD, MEOX2, LY75, CTNND1, DGKZ, RERE, RBL2, SNRPB, MMP7, BST2, AR, EFNA5, CYBB,
NVL, TMX4, XRCC6, LDOC1, IFITM2, DEAF1, TARDBP, TBCD, RAC1, C9, CBR4, VTCN1, DSTN, ELP5, PCGF2, RAC2, FASN, PSMB8, CDC20, PTGS2, EFNB2, GNAS, PSIP1, ENO1, PCYOX1L,
SLC39A6, U2AF1, TNFSF10, VPS72, REG3A, PKM, TPM4, IGFBP3, CYB5A, ZNF266, NES, NMT2, ACTN4, RIN2, KRT14, ARHGEF6

Down-regulated or lower (247):
CYP4B1, CCN2, MMP10, ABHD3, MRPS16, CARMIL1, COXFA4, COL15A1, PDPN, EPCAM, LUM, SOSTDC1, GPRC5A, CD55, MRPS33, PPP1R13B, SERPINI1, F2RL1, UGT8, TRH, CYBA, RTCA, ZNF165, MSMB, RPS4Y1,
ENPP1, SPINK1, MUC5B, SERPINA5, ZFP36, PPIF, CLEC2B, MAN2A1, SLC31A2, LMO2, MT1X, MMP3, SEMA3B, PSAT1, HOMER1, FRZB, SCRG1, EVI2A, CREB3L2, GNAI1, DAXX, TSC22D3, TNFAIP6, SELENOP, KIAA0040,
SERPINA3, NMRK1, PENK, MT1H, XK, SUPV3L1, MMP1, ARNT2, MAP7, SCG5, PPP1R16B, BHLHE41, MALL, SNAI2, CLC, PCDH9, BIK, TPSAB1, APOL1, PMAIP1, PEG3, GPR37, PTPRZ1, MSLN, UCP2,
AREG, IDO1, SLC39A14, TFRC, STEAP1, MAPK13, MAG, MTCL1, CYB5R1, NPTX2, RNF128, SAT1, TIMM9, ATP6V1C1, CDKN1A, NEU1, LARP6, MORC4, UQCRH, FA2H, RAMP1, CCL20, ANKRD12, HSPA4L, CLIC3,
KLK11, SIK1, KLK6, ISG20, PTP4A1, MYRF, CKS2, MYO1D, AMDHD2, GATM, WASHC4, NINJ2, PAK1, DEFA4, SCGB2A1, RNASET2, PER2, COX7B, STAT3, AQP3, PRKCQ, ASNS, NT5E, ST18, TCF21,
SLC19A2, CPVL, DNAJC6, ASRGL1, VAMP8, CLGN, HERPUD1, MICB, KCNK3, GOLT1B, PCSK6, IFT25, INSR, FGFR3, GJB1, PSPH, ITGA6, PODXL, TSPAN8, MT1F, TF, TWSG1, CDS1, WFDC1, MFAP3L,
FOS, ANXA3, DOCK9, NANS, HBEGF, PKP2, GREB1, DNAJB9, STAR, CXCL8, SIGMAR1, IL6ST, CAPZA2, AGT, CA2, SLC38A1, SGK1, SLC30A1, WIPI1, COBL, HSPA1A, ADI1, GALNT3, MPZL2, CHAC1,
RHOB, ATG3, TACSTD2, STX3, FOLR1, CEMIP, IRS1, CFB, NEFH, CHI3L1, MOG, ERP44, BCAS1, KRT23, LCN2, HOXD1, MOBP, BTG2, EPAS1, SGPP1, ADM, TPPP3, TPSB2, CNOT4, ARG1,
ZDHHC11, SEL1L3, GAB2, DYRK3, SLC7A11, DKK3, RRAGD, COL14A1, SLCO3A1, SERPINA1, PPOX, RGCC, COL5A1, PLLP, HIGD1A, RGS10, NKX2-2, MT1HL1, ENOPH1, GPM6B, C4BPA, S100P, TGFBR2, TRAPPC3, CPE,
HSPA2, GDF15, RYBP, MT1M, PDZD8, GPC3, TEX10, MAP1LC3B, EPHA3, DKK1, DLK1, SLPI, MT1G, TNFRSF21, TM9SF3, SERPINH1, KCNJ15, TMEM59, PRG2, MT1E, AK1, CLDN1

Gene set: Benzamil
